Organism: Homo sapiens
Source: Enrichr library Proteomics Drug Atlas 2023
Set type: proteins whose abundance changes after treatment with a compound
Resource: https://www.nature.com/articles/s41587-022-01539-0

Up-regulated or higher (146):
ABHD2, ACTN1, ADGRG1, ANXA2, APOB, APOBEC3G, ARHGEF35, ARHGEF4, ARL6IP6, BORCS6, C1QBP, C2CD3, CAMKK2, CBARP, CBFA2T2, CCDC9B, CCT3, CD58, CDK10, CEP128, CKM, CTSB, CUX1, CYP24A1, DCAF10,
DNASE2, DNM1, DOCK4, DPY30, ECHDC3, ELF1, EPB41L1, FBXW4, FICD, FTH1, FTL, GABPB2, GAPDH, GDF15, GEMIN7, GLRX, GOLGA4, GRN, H2AZ1, HAPLN3, HAUS7, HMGB1, HMGCR, HMGN1, HNRNPA2B1,
HNRNPC, HNRNPU, HSBP1, HSPA5, HSPB1, IFITM3, IMMP2L, KDM4C, KLHDC10, KLHL23, KMT2B, KMT2C, LAMA3, LIX1L, LRP4, LYAR, LYPLAL1, MAP3K1, MPP1, MSANTD4, MT1E, MT1X, MT2A, MTSS2, NDUFB4,
NFAT5, NFE2L3, NFYB, NOTCH3, NRM, OPA3, PCBP3, PGK1, PHACTR2, PLCB4, PRDX1, PRELID1, PREX1, PRNP, PTP4A2, PTTG1IP, PXDN, RAB27A, RITA1, RNF170, RPL10, RPL12, RPL13, RPL13A, RPL15,
RPL18A, RPL29, RPL32, RPL36A, RPL7, RPP21, RPS11, RPS14, RPS15, RPS28, RPS9, SAXO6, SERBP1, SERPINE1, SIKE1, SLC17A5, SLC19A2, SLC25A3, SLC38A2, SLC5A3, SNRPD2, SNX25, SQLE, SSBP1, SUMO2,
SYN1, SYNPO, TATDN2, TBCA, TCTN2, TIMM23B, TIMM8A, TMBIM6, TMEM98, TOB2, TOMM34, TPM4, TSPAN3, TTLL4, TUBA1A, UST, VAV1, VCAN, WNT16, WWOX, YBX3

Down-regulated or lower (144):
- GMCL2 (germ cell-less 2, spermatogenesis associated)
- DST (dystonin)
- ISCA2 (iron-sulfur cluster assembly 2)
- IFIT1 (interferon induced protein with tetratricopeptide repeats 1)
- PDSS1 (decaprenyl diphosphate synthase subunit 1)
- MSH5 (mutS homolog 5)
- FMNL1 (formin like 1)
- JMJD4 (jumonji domain containing 4)
- TRAF4 (TNF receptor associated factor 4)
- NUDT6 (nudix hydrolase 6)
- MIPOL1 (mirror-image polydactyly 1)
- DUSP7 (dual specificity phosphatase 7)
- ACTBL2 (actin beta like 2)
- RWDD4 (RWD domain containing 4)
- MED29 (mediator complex subunit 29)
- FOXRED2 (FAD dependent oxidoreductase domain containing 2)
- HIPK1 (homeodomain interacting protein kinase 1)
- TMEM231 (transmembrane protein 231)
- HERC6 (HECT and RLD domain containing E3 ubiquitin protein ligase family member 6)
- FZD1 (frizzled class receptor 1)
- AP4S1 (adaptor related protein complex 4 subunit sigma 1)
- ZC3HAV1 (zinc finger CCCH-type containing, antiviral 1)
- ANKLE1 (ankyrin repeat and LEM domain containing 1)
- DPP4 (dipeptidyl peptidase 4)
- GRAMD4 (GRAM domain containing 4)
- DALRD3 (DALR anticodon binding domain containing 3)
- TMEM143 (transmembrane protein 143)
- KIAA1958 (KIAA1958)
- NAP1L1 (nucleosome assembly protein 1 like 1)
- CDC20 (cell division cycle 20)
- NOP16 (NOP16 nucleolar protein)
- LYRM1 (LYR motif containing 1)
- BET1L (Bet1 golgi vesicular membrane trafficking protein like)
- COX10 (cytochrome c oxidase assembly factor heme A:farnesyltransferase COX10)
- FXN (frataxin)
- PHF19 (PHD finger protein 19)
- PCNX1 (pecanex 1)
- ZNF776 (zinc finger protein 776)
- SLC6A8 (solute carrier family 6 member 8)
- ZBTB49 (zinc finger and BTB domain containing 49)
- OTC (ornithine transcarbamylase)
- CEBPA (CCAAT enhancer binding protein alpha)
- NDFIP1 (Nedd4 family interacting protein 1)
- ARL16 (ARF like GTPase 16)
- MTRF1L (mitochondrial translation release factor 1 like)
- TBX3 (T-box transcription factor 3)
- ZNF669 (zinc finger protein 669)
- TROAP (trophinin associated protein)
- DOCK3 (dedicator of cytokinesis 3)
- SPATA33 (spermatogenesis associated 33)
- ANTKMT (adenine nucleotide translocase lysine methyltransferase)
- SERINC1 (serine incorporator 1)
- METTL4 (methyltransferase 4, N6-adenosine)
- ARHGEF4 (Rho guanine nucleotide exchange factor 4)
- ARHGEF26 (Rho guanine nucleotide exchange factor 26)
- TSPAN14 (tetraspanin 14)
- TMC4 (transmembrane channel like 4)
- ATF6 (activating transcription factor 6)
- SPPL2B (signal peptide peptidase like 2B)
- ZNF564 (zinc finger protein 564)
- NOAZFP (nucleolar atypical zinc finger)
- PABPC1 (poly(A) binding protein cytoplasmic 1)
- PAK5 (p21 (RAC1) activated kinase 5)
- PLIN2 (perilipin 2)
- EGR1 (early growth response 1)
- FAM8A1 (family with sequence similarity 8 member A1)
- SLC25A21 (solute carrier family 25 member 21)
- POLH (DNA polymerase eta)
- ARMCX5 (armadillo repeat containing X-linked 5)
- COQ10B (coenzyme Q10B)
- CCPG1 (cell cycle progression 1)
- CPAP (centrosome assembly and centriole elongation protein)
- STARD4 (StAR related lipid transfer domain containing 4)
- SLC39A4 (solute carrier family 39 member 4)
- HLA-E (major histocompatibility complex, class I, E)
- GALNT14 (polypeptide N-acetylgalactosaminyltransferase 14)
- ZNF724 (zinc finger protein 724)
- MYADM (myeloid associated differentiation marker)
- SMPD1 (sphingomyelin phosphodiesterase 1)
- SP110 (SP110 nuclear body protein)
- DNASE1L1 (deoxyribonuclease 1 like 1)
- BCL2L12 (BCL2 like 12)
- HLA-F (major histocompatibility complex, class I, F)
- VMA22 (vacuolar ATPase assembly factor VMA22)
- NAGS (N-acetylglutamate synthase)
- ZNF142 (zinc finger protein 142)
- FBXO44 (F-box protein 44)
- GPCPD1 (glycerophosphocholine phosphodiesterase 1)
- SERF2 (small EDRK-rich factor 2)
- FADS3 (fatty acid desaturase 3)
- KIAA1586 (KIAA1586)
- SLC16A6 (solute carrier family 16 member 6)
- NAAA (N-acylethanolamine acid amidase)
- PCLAF (PCNA clamp associated factor)
- JPH1 (junctophilin 1)
- ERVK3-1 (endogenous retrovirus group K3 member 1)
- TLL2 (tolloid like 2)
- ZFP30 (ZFP30 zinc finger protein)
- FASTKD3 (FASTK mitochondrial RNA regulator 3)
- PIP (prolactin induced protein)
- CPE (carboxypeptidase E)
- TRIM9 (tripartite motif containing 9)
- RNF220 (ring finger protein 220)
- TMEM175 (transmembrane protein 175)
- NEU1 (neuraminidase 1)
- SLC39A8 (solute carrier family 39 member 8)
- CCAR2 (cell cycle and apoptosis regulator 2)
- SLC43A2 (solute carrier family 43 member 2)
- VCPKMT (valosin containing protein lysine methyltransferase)
- DUOX1 (dual oxidase 1)
- DNAJB5 (DnaJ heat shock protein family (Hsp40) member B5)
- SLC30A3 (solute carrier family 30 member 3)
- SLC35F2 (solute carrier family 35 member F2)
- SLC12A8 (solute carrier family 12 member 8)
- RTN4RL2 (reticulon 4 receptor like 2)
- RAB24 (RAB24, member RAS oncogene family)
- FAN1 (FANCD2 and FANCI associated nuclease 1)
- ELOF1 (elongation factor 1)
- ARSK (arylsulfatase family member K)
- CDCA5 (cell division cycle associated 5)
- NF1 (neurofibromin 1)
- LMAN2 (lectin, mannose binding 2)
- TIGD5 (tigger transposable element derived 5)
- JAK3 (Janus kinase 3)
- LIPT1 (lipoyltransferase 1)
- UNC13A (unc-13 homolog A)
- ETS1 (ETS proto-oncogene 1, transcription factor)
- ERBB3 (erb-b2 receptor tyrosine kinase 3)
- TRMO (tRNA methyltransferase O)
- PLSCR1 (phospholipid scramblase 1)
- AZGP1 (alpha-2-glycoprotein 1, zinc-binding)
- MAP3K11 (mitogen-activated protein kinase kinase kinase 11)
- GALNT4 (polypeptide N-acetylgalactosaminyltransferase 4)
- ASAH1 (N-acylsphingosine amidohydrolase 1)
- UBL7 (ubiquitin like 7)
- TSPAN5 (tetraspanin 5)
- F2R (coagulation factor II thrombin receptor)
- MIGA2 (mitoguardin 2)
- SDHAF3 (succinate dehydrogenase complex assembly factor 3)
- LMLN (leishmanolysin like peptidase)
- TMPPE (transmembrane protein with metallophosphoesterase domain)
- FOXM1 (forkhead box M1)
- GUCD1 (guanylyl cyclase domain containing 1)
- ARHGAP22 (Rho GTPase activating protein 22)

Set: AMN 082
